Organism: Mus musculus
Source: Enrichr library TF Perturbations Followed by Expression
Set type: genes differentially expressed after knockdown, knockout, mutation or overexpression of the named gene
Resource: http://www.ncbi.nlm.nih.gov/geo/

Up-regulated or higher (343):
Hnrnpf, Dek, Fus, Prdx2, Pbk, Hsp90aa1, MT2A, Ddx39a, S100a4, Mrpl18, Ermap, Ctse, Uba2, Anapc5, Mki67, Hmgn1, Amd1, Ybx3, Fkbp8, Hmbs, C1qbp, Tomm40, Atp5mc3, Gps1, Tipin,
Rpl10a, Npm1, Ppm1g, Fth1, Pacsin2, Ankrd13a, Glrx5, Lgals1, Pa2g4, S100a8, Ssrp1, Rps12, Hnrnpm, Fbl, Ptges3, Eif5a, Ndufa1, Hspd1, Rheb, Apeh, Cetn3, Actb, Eif4a1, H3f3b, Cd82,
Tcp1, Ddx1, Tfdp1, Polr2k, Cct5, Alyref, Tma7, Cox6b2, Rbbp7, Psme1, Rpn1, Rpl36, Ybx1, Tuba1b, Elane, Ddx3x, Abcb4, Ifitm3, Ranbp1, U2af1, Calr, Ube2c, Ifitm1, Nhp2, Sec61g,
Nedd4, Cct7, Odc1, Gng10, Cdk5rap1, Rfc4, Eif1, Psap, Hmgb1, Mcm2, Cox7a2, Ccnb2, Ppia, Ncapg2, Pbdc1, Trim28, Ppid, Ifitm2, Erh, Nop56, Srsf2, Cfl1, Cox8a, Ruvbl2, Rexo2,
Atp5f1c, Ran, Snrpd2, Cdk1, Hemgn, Ighm, Slc29a1, Hsp90b1, Ubc, Gfi1b, Plac8, Ctsg, Snrpb, Alad, Tomm6, Lrp10, Timm23, Vdac2, Pcna, Metap2, Snrpa1, Uqcr11, Klf1, Eif2s1, Gnl3,
Cycs, Snrpg, Rhd, Alox5ap, Snx3, Nudc, Gpx4, Tk1, Mpo, Ccnb1ip1, Ubxn1, Sumo2, M6pr, Ifrd2, Cst3, Gas5, Rpl28, Gstm5, Slc25a4, Vim, Bag1, Gltp, Ppib, Paics, Mcm7,
Anp32e, Nutf2, Elob, Pfn1, Rrm1, Snrpa, Cox5b, Hprt1, Atp5mf, Cks2, Ddx39b, Ubac1, Psma5, H2az1, Pabpn1, Lmo2, Hnrnpd, Cdc20, Nsun2, Hspa5, Timm17a, Hacd1, Ccnb1, Acsl5, Phb2,
Vcp, Snrpd1, Hmgb3, Stmn1, Dpy30, Ndufc1, Hk1, Anp32b, Pcbp1, Psmd12, Nme1, Gapdh, Banf1, Flnb, Lyar, Mdh2, Srm, Rbmxl1, Myb, Birc5, Tpi1, Lig1, Prtn3, Mrfap1, Pdap1,
Mad2l1, Vdac3, Psmc4, Fos, Ndufb9, Gmnn, Mrpl12, Eif3g, Taldo1, Gtf2a2, Ier2, Rhag, Dnajc9, Set, Magoh, Bsg, Nr1i3, Arpc4, Mtm1, Mrpl57, F13a1, Atp5pb, Phf10, Prim1, Uqcrc1,
Psmd6, Impdh2, Prpf8, Hnrnph1, ADSS, Slc16a1, Mcm3, Psmb7, Ccna2, Cox4i1, Atp5pf, Rnps1, Srsf9, Etfa, Kpna2, Asns, Srsf5, Cdk2ap1, Cdca8, Atp6v0c, Tkt, Akr1a1, Gnb2, Tmem147, Snhg1,
Hspe1, Fen1, Stard10, Cdc6, Nucleolin, Dut, Hsp90ab1, Tceal9, Cox5a, Fxyd5, Polr2l, Cd24a, Mcm6, H2ax, Fkbp2, Cd3e, Jchain, Usp1, Cks1b, Hdgf, Kars1, Morf4l2, Rps13, Gstp1, Mthfd1,
Gpx1, Syngr2, Arhgdia, Hebp1, Itgb7, S100a9, Rrm2, Hdac1, Blvrb, Cyc1, P4hb, Ndufb5, Atp5f1a, Syce2, Ndufb10, Eif3b, Rhoa, Hnrnpa1, Psmd14, Ap3s1, Cdk4, Hint1, Rars1, Tle5, Xpnpep1,
Snu13, Ahcy, H2bc13, Ezh2, Ucp2, Hnrnpu, Nap1l1, Dnajc8, Sfxn1, Uhrf1, Ahsp, H3f3a, Chchd10, Pabpc4, Cxcr4, Ssna1, Cap1, Aqp1, Atp5f1b, Mcm4, Rps27l, Dgka, Ciao2a, Pdia3, Urod,
Cop1, Pebp1, Lgals9, Slc25a5, Rrp1, Cct6a, Macroh2a1, Ctbp1, Ptma, Ndufv2, Lgals3, Mogs, NR1I4, Dusp1, Mcm5, Eif3d, Junb, Dars1

Down-regulated or lower (167):
Actg1, Actn1, Actr3, Akna, Arhgdib, Arl6ip5, Arpc5, Atp1b3, Atp6v1d, B2m, Bach2, Btg1, Btla, Calm1, Calm2, Capza1, Cbfb, Ccm2, Ccnd2, Cd2, Cd28, Cd3d, Cd3g, Cd52, Cd53,
Cd69, Cd74, Cdipt, Chchd2, Chordc1, Clk1, Coro1a, Cox7a2l, Crlf3, Cstf2t, Ctss, Cyba, Cytip, Dapl1, Dctn6, Dhx15, Dnaja1, Dock11, Eef1b2, Efhd2, Egr1, Eif4a2, Elovl5, Ero1a, Esyt2,
Fau, GIMAP3P, Gimap4, Gimap6, Gimap8, Gmfg, Gpbp1, Gpr18, Heca, Ifi209, Il18r1, Il2rg, Il7r, Itga6, Itm2a, Jpt1, Kbtbd11, Kcnn4, Klhl6, Klhl9, Klrd1, Laptm5, Lbr, Lef1, Limd2,
Ly6e, Mcl1, Mettl23, Ms4a1, Msn, Myh9, Ndfip1, Ngdn, Nme2, Npc2, Nsa2, P2ry10, Paip2, Pde3b, Pdk1, Peli1, Pfdn5, Polr2k, Psenen, Psmb6, Ptprc, Ptprcap, Qdpr, Rap1b, Rassf5,
Retreg1, Rp9, Rpgrip1, Rpl10, Rpl11, Rpl12, Rpl14, Rpl18, Rpl21, Rpl22l1, Rpl26, Rpl34, Rpl35, Rpl35a, Rpl37a, Rpl38, Rpl39, Rpl6, Rpl7, Rpl8, Rpl9, Rps10, Rps14, Rps15, Rps15a,
Rps19, Rps20, Rps21, Rps23, Rps24, Rps28, Rps29, Rps3, Rps4x, Rps7, Rps9, Saraf, Selenop, Sell, Septin7, Sesn3, Shisa5, Skp1, Slc28a2, Snhg6, Snrpf, Srgn, Ssh2, St8sia6, Stk10,
Stk17b, Sulf2, Tcf7, Thy1, Tmem14c, Tmem50a, Tmem71, Tmsb4x, Tomm20, Lcp1, Tpm4, Tuba1a, Uba52, Uqcrh, Usp39, Wdr82, Xist

Set: KLF1 OE MOUSE GSE46600 CREEDSID GENE 252
Study: GSE46600
